Organism: Homo sapiens
Source: Harmonizome dataset LINCS L1000 CMAP Signatures of Differentially Expressed Genes for Small Molecules
Set type: small molecule perturbation
Association: gene-small molecule associations by differential expression of gene following small molecule perturbation
Measurement: gene expression by L1000 assay

Increased expression (40):
- KANK1 (KN motif and ankyrin repeat domains 1)
- COL3A1 (collagen type III alpha 1 chain)
- DICER1 (dicer 1, ribonuclease III)
- PMP22 (peripheral myelin protein 22)
- PTX3 (pentraxin 3)
- ACBD3 (acyl-CoA binding domain containing 3)
- SPARC (secreted protein acidic and cysteine rich)
- TMEM176B (transmembrane protein 176B)
- COL9A2 (collagen type IX alpha 2 chain)
- CTSK (cathepsin K)
- MT1E (metallothionein 1E)
- DCK (deoxycytidine kinase)
- SLC39A14 (solute carrier family 39 member 14)
- RETREG1 (reticulophagy regulator 1)
- DKK1 (dickkopf Wnt signaling pathway inhibitor 1)
- FXYD3 (FXYD domain containing ion transport regulator 3)
- SERPINA3 (serpin family A member 3)
- RIN2 (Ras and Rab interactor 2)
- FN1 (fibronectin 1)
- COL5A2 (collagen type V alpha 2 chain)
- DAPK1 (death associated protein kinase 1)
- NRIP1 (nuclear receptor interacting protein 1)
- TFPI2 (tissue factor pathway inhibitor 2)
- COL6A2 (collagen type VI alpha 2 chain)
- LTF (lactotransferrin)
- XIST (X inactive specific transcript)
- CRELD2 (CRELD disulfide isomerase 2)
- ITGB1BP1 (integrin subunit beta 1 binding protein 1)
- YME1L1 (YME1 like 1 ATPase)
- TOMM34 (translocase of outer mitochondrial membrane 34)
- SHB (SH2 domain containing adaptor protein B)
- TIMP3 (TIMP metallopeptidase inhibitor 3)
- TMEM158 (transmembrane protein 158)
- DDAH1 (dimethylarginine dimethylaminohydrolase 1)
- PDGFC (platelet derived growth factor C)
- GEM (GTP binding protein overexpressed in skeletal muscle)
- POSTN (periostin)
- SCD (stearoyl-CoA desaturase)
- 1060P11.3
- CHIC2 (cysteine rich hydrophobic domain 2)

Decreased expression (24):
ACKR3, ALDH1A3, COG7, CRKL, CST7, CTSG, DDX3Y, DUSP2, FABP5, HOMER1, HSPA2, ITM2A, JUP, KRT1, MAP2K6, MLANA, MPPED2, PCCB, PROM1, PSPH, RPS4Y1, SELENOP, TYRP1, ZMYM2

Set: BRD-K55591206_epigallocatechin_MCF7_24_h_0.04_um
